Gene list: Igf1R Raf1 G12V Samples GSE83083 6
Species: Homo sapiens
Database: Enrichr library RNAseq Automatic GEO Signatures Human
Study: GSE83083
Set type: genes differentially expressed between conditions of a GEO RNA-seq study

Up-regulated or higher (250):
TMEM18, NDFIP2, TMEM208, UQCC4, SPTLC3, INKA1, TET2, EME2, SSR4, SECTM1, GALNT6, ACP5, ATP6V0B, NCLN, PIGH, UGP2, BUD23, TOB2, CD248, TMPRSS11D, RYR3, PINLYP, CXCL14, RARA, SPTBN2,
CLPTM1L, THBD, ESRP2, ABHD6, MTND2P28, TENT5A, ZNF587B, JARID2, CILP, ESR1, PTPRZ1, RAET1G, PPP1R3C, MTRNR2L10, PLA2G4F, UBE2QL1, CCN5, LEP, RPP38, MMRN2, TPST2, STEAP4, GRIA3, MALL, TMEM63C,
ZC3HAV1L, NUS1, CHID1, CNPY2, GPC1, CNGB1, FADS6, SACK1B, IFITM10, BRINP1, DHODH, RAB7B, HRNR, ARHGAP25, RNASET2, SPSB1, MEDAG, PER2, DDX28, CLEC7A, TMCC3, PER1, AKT1, GJA1, CCDC88B,
YIF1B, EPHX1, STC1, CRYBG2, LRRC4, SIPA1L2, NALF2, ZBTB24, GOLM1, HIF1A, SNRK, RCL1, NLGN4X, KTI12, TLR5, LEPROTL1, PEG10, ZNF584, HS3ST1, KANK1, NBEAL2, CRELD2, TMEM41A, FAM174A, CAMKK1,
ELAC2, AKR1B10, DEGS2, RDH16, KIAA2013, SLC25A25, ADM, HOMER1, KLK8, MTCO2P12, FRMPD1, MYDGF, MIDEAS, PIGW, MMP28, PTGES, TAF5L, VWA7, SLC16A9, SLC25A44, TMEM154, GJB5, HCAR2, RIN2, TSPAN13,
GGNBP2, COL14A1, NSF, DNASE1L3, OXSR1, SOCS1, MORN1, LOX, TH, PCOLCE2, GNRHR, CCDC134, VPS37B, SLC25A32, P4HA1, POFUT1, ASIC1, EPHA3, HK2, NAV3, CHD7, LPAR3, TM2D2, NAV1, IZUMO4,
TCF4, PRAG1, NECTIN1, SLC35B1, PAK6, BICD2, THY1, MCHR1, REEP1, EMC10, IGFBP2, TMEM158, PEX3, GJA3, C11orf87, MGAT1, CXCL12, IGFL3, KCNQ5, ASCL2, EMC7, ORMDL2, NIPA2, MAEA, GPR155,
EBPL, PLA2G4A, POU3F1, CHST2, RP11-295K3.1, CCK, SLC35F6, MTHFD2L, SPRY3, PPFIA4, TSPAN3, TMEM222, TREM1, BCR, PRRG4, HYAL1, LY6H, PHRF1, NEB, TUSC1, SLC35A2, RBMXL1, UGT2B17, STIM1, GNAI1,
TGFB3, BAIAP3, LRAT, BGN, SACK1A, HYCC1, SLC35E1, PRMT8, PLD6, ELOVL3, DNAJC5, RP11-443P15.2, AXIN1, FAM53B, HAS3, RREB1, TLCD3A, ATP12A, HILPDA, IGFBP4, FBLN2, MVK, HTR7, EPGN, MNT,
QRFPR, MT-ND2, ZNF335, SMIM3, YIPF6, TMED3, LAPTM4B, KRT8, BMP2K, MT-ND4, TTYH3, PGD, POFUT4, ZZEF1, SLC26A7, IFI30, FIBIN, TAF1B, RBM15B, TRAF4, FCRLA, ABHD17C, GPSM2, RP11-1223D19.2, MREG

Down-regulated or lower (250):
THAP5, SRGAP2, ZFP90, SIPA1L1, ZBTB10, EZH1, TBL1X, VWA5A, FARP1, NIT2, HDAC9, INPP5K, ZBTB41, BMERB1, LLNLF-187D8.1, MIMS2, LTF, SHROOM4, MTMR3, NALCN, TRIM2, DAB2, PSG5, BIK, NEK11,
GABARAPL1, PDGFB, MLLT6, PIK3CA, SP100, ZFYVE1, STAT5A, LZTFL1, ZNF449, STX2, DKK1, PGM2L1, HBP1, KRT75, IRF2, CCDC50, CEP68, ZBED11, ZNF204P, ZNF585A, ZC2HC1A, RAD17, TBCEL, THNSL2, SIX4,
TRIM68, TTC33, BEND7, GLIS3, ANKIB1, PRR5L, PGPEP1, AAAS, CALD1, ZFP92, SPATA18, CCNDBP1, ZNF510, TRAF5, MAP1B, SWT1, APOBEC3F, ABTB2, FOXO4, ETHE1, MDH1B, MYO1D, UBL3, ZNF528, DLC1,
GPATCH1, TRIM25, ZNF285, CPNE1, DIXDC1, TXNIP, TMEM139, RIGI, GET1, RABL2B, TCF7L1, GSAP, NFATC4, WNK4, PDE5A, APBB1, ARFGAP3, SRGAP2B, FBXO32, MAOA, MYBL1, MKS1, SAP30L, L3MBTL3, TRUB1,
ARRDC4, GRB10, PM20D2, LBH, SLC34A2, ADPRH, PPM1A, CCDC9B, LCA5, ISCU, DEPP1, LZTR1, SMIM10L2A, NUB1, ZDHHC2, PXDC1, CENPQ, RBMS2, HOXB2, NEDD9, APLF, FERMT2, USP28, PLEKHO1, SLF2,
ARHGEF40, OPTN, SLC2A12, PRKD1, UBASH3B, SAV1, CASP10, PARP14, MYO1E, CCDC93, CCDC28A, DTX3L, HEY1, ICAM1, ZNF33A, USP46, SOX9, RAB8B, YTHDC1, ASAP2, SYT14, ARL13B, CYP2U1, BCAS3, RAB3B,
DBT, RBM22, CEP19, NEK1, BRSK1, BSDC1, SCCPDH, RPGRIP1L, CMTM3, ARHGEF6, PBX3, PLSCR4, SRI, GRAMD2A, AGO4, RCBTB1, TSLIG2, MAPK8, SIRT5, DEPDC4, ZPLD1, PDE1C, NBR1, HACE1, NEXN,
FBXL17, FGF2, C9orf40, TRIP10, REPS2, BPGM, LRRC37A16P, SQSTM1, ADD3, OLFM4, SOD2, ZNF354A, CLIP3, CCN2, GARRE1, SAMD4A, IFIH1, ARHGAP29, ZRANB1, IL32, DORIP1, RB1CC1, APOL6, SH3KBP1, IGF2BP2,
COQ8A, NKX3-1, SEC14L2, SHFL, CUL4B, WDR45, TRAPPC2, CREBL2, PCMTD1, ZNF718, PSD3, KDM6A, WDR48, VEZF1, CSF1, RAI14, PAWR, TRMT1L, ANKRD1, CCDC191, POLI, TGFB1I1, ZKSCAN5, SEPSECS, TMOD2,
FAM114A1, KLHL5, CYLD, AADAT, KLHL24, KLHL7, RASSF4, USP31, TBCK, TBC1D9, NATD1, KIF3C, QRICH2, STMN1, CCN1, KHDRBS3, MICU3, PROSER2, HLTF, RUSC2, DEPDC1B, MAFF, ZFP2, VCAN, ARMC9
